# CPC014 HEPG2 6H-s1118-10.0

Organism: Homo sapiens
Source: Enrichr library LINCS L1000 Chem Pert
Set type: genes differentially expressed after treatment with a drug or compound
Resource: https://clue.io/

Up-regulated or higher (94):
- AKAP13 (A-kinase anchoring protein 13)
- DKK3 (dickkopf Wnt signaling pathway inhibitor 3)
- UTP14A (UTP14A small subunit processome component)
- ESR1 (estrogen receptor 1)
- CCL18 (C-C motif chemokine ligand 18)
- DEFB1 (defensin beta 1)
- ENPP1 (ectonucleotide pyrophosphatase/phosphodiesterase 1)
- APMAP (adipocyte plasma membrane associated protein)
- AQP1 (aquaporin 1 (Colton blood group))
- CMAS (cytidine monophosphate N-acetylneuraminic acid synthetase)
- ARHGAP33 (Rho GTPase activating protein 33)
- LGI1 (leucine rich glioma inactivated 1)
- GTF2E2 (general transcription factor IIE subunit 2)
- SH3BP5 (SH3 domain binding protein 5)
- HUNK (hormonally up-regulated Neu-associated kinase)
- SMNDC1 (survival motor neuron domain containing 1)
- ITCH (itchy E3 ubiquitin protein ligase)
- DR1 (down-regulator of transcription 1)
- ZNF148 (zinc finger protein 148)
- ARHGAP35 (Rho GTPase activating protein 35)
- PTPRF (protein tyrosine phosphatase receptor type F)
- KIF5C (kinesin family member 5C)
- CGREF1 (cell growth regulator with EF-hand domain 1)
- NR0B2 (nuclear receptor subfamily 0 group B member 2)
- ADH5 (alcohol dehydrogenase 5 (class III), chi polypeptide)
- CD81 (CD81 molecule)
- HNF4G (hepatocyte nuclear factor 4 gamma)
- KCTD5 (potassium channel tetramerization domain containing 5)
- NABP1 (nucleic acid binding protein 1)
- C11orf71 (chromosome 11 open reading frame 71)
- EP300 (EP300 lysine acetyltransferase)
- LAP3 (leucine aminopeptidase 3)
- BCLAF1 (BCL2 associated transcription factor 1)
- CCL25 (C-C motif chemokine ligand 25)
- CARMIL1 (capping protein regulator and myosin 1 linker 1)
- CALU (calumenin)
- ACSBG1 (acyl-CoA synthetase bubblegum family member 1)
- CACNG5 (calcium voltage-gated channel auxiliary subunit gamma 5)
- GOLGA1 (golgin A1)
- ATP5F1D (ATP synthase F1 subunit delta)
- ASB4 (ankyrin repeat and SOCS box containing 4)
- FERMT2 (FERM domain containing kindlin 2)
- NR0B1 (nuclear receptor subfamily 0 group B member 1)
- CA14 (carbonic anhydrase 14)
- NR3C1 (nuclear receptor subfamily 3 group C member 1)
- LSM14A (LSM14A mRNA processing body assembly factor)
- LOC644450
- LHCGR (luteinizing hormone/choriogonadotropin receptor)
- CHD8 (chromodomain helicase DNA binding protein 8)
- SPAG7 (sperm associated antigen 7)
- ALG8 (ALG8 alpha-1,3-glucosyltransferase)
- KLK13 (kallikrein related peptidase 13)
- NOX4 (NADPH oxidase 4)
- DICER1 (dicer 1, ribonuclease III)
- ALOX5AP (arachidonate 5-lipoxygenase activating protein)
- CDC14B (cell division cycle 14B)
- EN1 (engrailed homeobox 1)
- ASAP2 (ArfGAP with SH3 domain, ankyrin repeat and PH domain 2)
- ANKRD12 (ankyrin repeat domain 12)
- GABRB3 (gamma-aminobutyric acid type A receptor subunit beta3)
- SLC5A6 (solute carrier family 5 member 6)
- SLC27A3 (solute carrier family 27 member 3)
- CCDC59 (coiled-coil domain containing 59)
- MVB12B (multivesicular body subunit 12B)
- AKR1B1 (aldo-keto reductase family 1 member B)
- TMEM230 (transmembrane protein 230)
- FBXL12 (F-box and leucine rich repeat protein 12)
- ZKSCAN5 (zinc finger with KRAB and SCAN domains 5)
- ACO2 (aconitase 2)
- RNGTT (RNA guanylyltransferase and 5'-phosphatase)
- HEATR1 (HEAT repeat containing 1)
- TSKU (tsukushi, small leucine rich proteoglycan)
- ADCY2 (adenylate cyclase 2)
- JPT2 (Jupiter microtubule associated homolog 2)
- NPHP1 (nephrocystin 1)
- ADAMTS7 (ADAM metallopeptidase with thrombospondin type 1 motif 7)
- NPHP4 (nephrocystin 4)
- BAHCC1 (BAH domain and coiled-coil containing 1)
- GAPDH (glyceraldehyde-3-phosphate dehydrogenase)
- EIF1AX (eukaryotic translation initiation factor 1A X-linked)
- CD6 (CD6 molecule)
- AOX1 (aldehyde oxidase 1)
- KCND3 (potassium voltage-gated channel subfamily D member 3)
- NOSIP (nitric oxide synthase interacting protein)
- TP53BP1 (tumor protein p53 binding protein 1)
- PRCP (prolylcarboxypeptidase)
- ASRGL1 (asparaginase and isoaspartyl peptidase 1)
- ATP2B3 (ATPase plasma membrane Ca2+ transporting 3)
- APOE (apolipoprotein E)
- CYLD (CYLD lysine 63 deubiquitinase)
- CHKB (choline kinase beta)
- ATP11A (ATPase phospholipid transporting 11A)
- ATP2C1 (ATPase secretory pathway Ca2+ transporting 1)
- ADAP1 (ArfGAP with dual PH domains 1)

Down-regulated or lower (32):
- ANK2 (ankyrin 2)
- ANKLE2 (ankyrin repeat and LEM domain containing 2)
- ASGR1 (asialoglycoprotein receptor 1)
- BLOC1S1 (biogenesis of lysosomal organelles complex 1 subunit 1)
- BLTP2 (bridge-like lipid transfer protein family member 2)
- CD68 (CD68 molecule)
- CDC14A (cell division cycle 14A)
- CDK10 (cyclin dependent kinase 10)
- COG7 (component of oligomeric golgi complex 7)
- DAXX (death domain associated protein)
- DNAJA3 (DnaJ heat shock protein family (Hsp40) member A3)
- EED (embryonic ectoderm development)
- EFCAB11 (EF-hand calcium binding domain 11)
- EGFR (epidermal growth factor receptor)
- EHD1 (EH domain containing 1)
- EIF5 (eukaryotic translation initiation factor 5)
- EPAS1 (endothelial PAS domain protein 1)
- FOXD2 (forkhead box D2)
- GOLGA2 (golgin A2)
- HSPH1 (heat shock protein family H (Hsp110) member 1)
- JMJD6 (jumonji domain containing 6, arginine demethylase and lysine hydroxylase)
- MELK (maternal embryonic leucine zipper kinase)
- NMT1 (N-myristoyltransferase 1)
- NPEPL1 (aminopeptidase like 1)
- NRG1 (neuregulin 1)
- OSGIN1 (oxidative stress induced growth inhibitor 1)
- OXCT1 (3-oxoacid CoA-transferase 1)
- RFX5 (regulatory factor X5)
- SPR (sepiapterin reductase)
- TUBB6 (tubulin beta 6 class V)
- ZSCAN12 (zinc finger and SCAN domain containing 12)
- ZYX (zyxin)
